Set: CPC009 A375 6H-thiothixene-10.0
Species: Homo sapiens
Database: Enrichr library LINCS L1000 Chem Pert
Set type: genes differentially expressed after treatment with a drug or compound
Resource: https://clue.io/

Up-regulated or higher (69):
- AGO2 (argonaute RISC catalytic component 2)
- AHCYL2 (adenosylhomocysteinase like 2)
- ARID4B (AT-rich interaction domain 4B)
- ATP6V0E1 (ATPase H+ transporting V0 subunit e1)
- CLCNKB (chloride voltage-gated channel Kb)
- CSK (C-terminal Src kinase)
- EFCAB11 (EF-hand calcium binding domain 11)
- EIF3J (eukaryotic translation initiation factor 3 subunit J)
- EPAS1 (endothelial PAS domain protein 1)
- GTF2H2B (general transcription factor IIH subunit 2B (pseudogene))
- HTR3A (5-hydroxytryptamine receptor 3A)
- HUNK (hormonally up-regulated Neu-associated kinase)
- HUS1 (HUS1 checkpoint clamp component)
- IFT81 (intraflagellar transport 81)
- IGF1R (insulin like growth factor 1 receptor)
- IGKC (immunoglobulin kappa constant)
- IL16 (interleukin 16)
- INF2 (inverted formin 2)
- ITCH (itchy E3 ubiquitin protein ligase)
- ITGBL1 (integrin subunit beta like 1)
- ITIH3 (inter-alpha-trypsin inhibitor heavy chain 3)
- ITPR1 (inositol 1,4,5-trisphosphate receptor type 1)
- KCND3 (potassium voltage-gated channel subfamily D member 3)
- KIF17 (kinesin family member 17)
- KIF18B (kinesin family member 18B)
- L1CAM (L1 cell adhesion molecule)
- LAMP2 (lysosome associated membrane protein 2)
- LAPTM5 (lysosomal protein transmembrane 5)
- LHCGR (luteinizing hormone/choriogonadotropin receptor)
- LOC145678
- LRP3 (LDL receptor related protein 3)
- MAPRE3 (microtubule associated protein RP/EB family member 3)
- MDN1 (midasin AAA ATPase 1)
- MEIS3P1 (Meis homeobox 3 pseudogene 1)
- MSX1 (msh homeobox 1)
- MTMR7 (myotubularin related protein 7)
- NFKBIB (NFKB inhibitor beta)
- NOTCH1 (notch receptor 1)
- NPHP4 (nephrocystin 4)
- NRP1 (neuropilin 1)
- NSUN6 (NOP2/Sun RNA methyltransferase 6)
- NUDT18 (nudix hydrolase 18)
- PDLIM4 (PDZ and LIM domain 4)
- PGGT1B (protein geranylgeranyltransferase type I subunit beta)
- PIGF (phosphatidylinositol glycan anchor biosynthesis class F)
- PLIN3 (perilipin 3)
- PLPBP (pyridoxal phosphate binding protein)
- PPFIBP2 (PPFIB scaffold protein 2)
- PPIA (peptidylprolyl isomerase A)
- PPP1CA (protein phosphatase 1 catalytic subunit alpha)
- PPP1R14B (protein phosphatase 1 regulatory inhibitor subunit 14B)
- PPP2R5D (protein phosphatase 2 regulatory subunit B'delta)
- RTN3 (reticulon 3)
- SERPINA6 (serpin family A member 6)
- SLC26A1 (solute carrier family 26 member 1)
- SULT1E1 (sulfotransferase family 1E member 1)
- TAPBPL (TAP binding protein like)
- TBC1D1 (TBC1 domain family member 1)
- TCP11L1 (t-complex 11 like 1)
- TDRD3 (tudor domain containing 3)
- TM4SF1 (transmembrane 4 L six family member 1)
- TM6SF1 (transmembrane 6 superfamily member 1)
- UBR5 (ubiquitin protein ligase E3 component n-recognin 5)
- UBR7 (ubiquitin protein ligase E3 component n-recognin 7)
- VEGFA (vascular endothelial growth factor A)
- WASHC3 (WASH complex subunit 3)
- WSB1 (WD repeat and SOCS box containing 1)
- XK (X-linked Kx blood group antigen, Kell and VPS13A binding protein)
- ZNF329 (zinc finger protein 329)

Down-regulated or lower (44):
BTC, ESRRA, NTRK2, AP1M2, ABCF3, ADSS2, CYLD, CASP3, CLEC1B, DEPDC5, PLEKHJ1, FAM120A, ALDOA, CFLAR, ASAP3, EIF4EBP1, SLC25A16, EPHA7, CD69, B3GALT2, COL8A1, ADCY2, CHRNG, ADRB3, HMGCS1,
EIF1B, BNC1, LINC01565, ADO, COMT, ARHGAP25, COBLL1, ESS2, UBE2J1, ASPH, BRIX1, HLA-DMA, GNL3LP1, BDH2, SPX, UBE3B, ETV5, H3C11, DHRS2
